# PTK2B knockdown 96h HA1E

Organism: Homo sapiens
Source: Enrichr library L1000 Kinase and GPCR Perturbations
Set type: genes differentially expressed after knockdown, knockout, mutation or overexpression of the named gene
Resource: https://clue.io/

Up-regulated or higher (300):
HERC2P3, DND1, MAGOH2P, TRAF3IP2, MKRN3, CLEC4E, FUT7, NSD3, STRADA, MKRN7P, KIF25-AS1, DDX1, S1PR2, LILRP2, HOXB8, MROH7, CCDC87, STK10, MYBPC3, VENTXP1, LOC100129250, ENY2, VPS53, LOC100128640, GOSR2,
GLP2R, IDE, IFNA6, DDX23, NKX3-1, OR12D2, GDNF, TTLL5, DHRS7, LOC81691, HAPLN1, KCNK15, ADARB2, MAP3K20, SUSD5, HOXA7, TBC1D8B, TUBAL3, CDKL5, CTAGE1, FSTL3, CENPU, GTSE1, USP29, LOC730227,
FOXL1, RBMXL2, CDC20, RASA3, NDUFB11, H2AC4, OTOF, GPATCH4, SYNJ2, HSPBP1, NPR1, GCM1, SIGLEC15, GPR22, ZNF672, COQ7, SLC25A10, AGFG2, B3GALT1, GAPDHS, PHLDB1, TULP2, ZNF287, SNTB2, LIG3,
LOC51145, TACC1, MCMBP, FAM90A1, NDUFS8, PSMG2, GFPT1, ZNF778, PABPC3, GABRB2, CHD4, RALGPS1, PFKFB2, SLC30A10, FLT1, KLF17P1, LLPH, ASCL3, FBXL2, CGA, DNASE2B, PPWD1, NFKB2, RPS6, GNAT1,
XAB2, FCHSD2, ID2B, TMEM209, NXT1, TACR1, TSKS, GTF3C3, PEX5L, RASAL2, PAFAH1B2, PVT1, CHRNA6, PIWIL1, XYLB, HK2, IFNA21, AAMP, RPL39, ATP5F1B, BTN2A2, CTAGE11P, CLEC16A, ADAM18, GTF2B,
LHFPL6, ZZEF1, PYY, HSPA9, MMRN1, TRIM48, UBE2O, TRADD, KRT35, SNTG2, AFF2, OPRM1, BTK, ZNF41, C11orf24, CENPE, CRYBA1, MAGEH1, B9D1, MSL3, SLC36A1, ARSD, POLR2C, SLC5A7, MAGEC3,
KRT75, AKAP8, MTUS2, SOX30, NSUN7, ZNF771, USP9X, ZFP2, PSMD8, C14orf93, DCPH1, TMEM214, OR7E156P, PFKFB4, NEUROD4, SEMA4G, SLC25A31, GTF2A1, SMR3A, MAGOH, DNAI2, RGS6, KRTAP1-1, LTA4H, SLC6A2,
CCDC33, TEX41, WDR55, ZFP37, PPP4R4, DNAH2, BRCA1, ACOT7, SLC67A2, VIP, H2BC15, SMIM7, H2AC13, SLC1A6, GNL3L, EBF2, KEAP1, CCDC170, SMCO4, HCAR3, FABP7, ZNF821, LMTK1, ZC3H7B, SCNN1G,
COX6A1, FKRP, TTC31, KIRREL1, EXOG, DNAAF8, SLC43A1, HRH4, HDAC9, LINC00474, SLC5A4, ERG, PLEKHA8P1, AGGF1, PTPN1, NKAIN1, TAS2R7, FASTKD4, ZNF576, ANO1, LINC00837, KCNJ13, SSUH2, MUSK, KISS1,
CGREF1, GARNL3, AAAS, FUT3, ZKSCAN3, BCAS1, DRAM1, APOO, PEAK1, CIAPIN1, AHCYL2, ACTR8, LIG4, ABHD11, MYCL, FNDC8, HEXA-AS1, APAF1, MIP, UNC93A, ATXN3L, KCNC1, PPIL6, SIVA1, COQ8A,
L3MBTL1, SCGB1D1, MTNR1B, CEP250, HCG4B, STS, TFAM, KRTAP4-7, ID2, VEGFD, BTG4, SATB1, EGLN2, TSSK1B, NCBP3, ZNF343, MYB, CDC25C, IL1R2, KIR2DL1, PAK6, ZMPSTE24, MCPH1, DHX40, E2F6,
RPL31, CTIF, CDADC1, LPAR3, CRHR1, IL16, AMPD2, KCTD13, PPAN, FBXW7, ASCL1, GID4, NR3C1, B9D2, PBOV1, LCOR, MSH4, RNF32, ST3GAL4, ZNF507, HLA-F, SEZ6L, DDX5, DOCK5, LY9

Down-regulated or lower (300):
IGF2BP3, CADPS2, EPB41L3, SIAH2, COPS3, IPO5, GRTP1, CALCB, AQP4, STMN2, ECM2, LPL, TTC13, ZNF814, DNM1, PIP5K1C, MBP, ABCB11, TADA3, SULT4A1, MRPS18C, PAGR1, UBR2, ZER1, PTGS2,
H2BC10, EIF2B5, ZNF549, PRSS1, ISG20L2, GALT, CAMK2G, LTBP3, LPAR4, RAP1B, LOC284244, RAP2B, TES, RSL24D1, APOLD1, DPM1, KCNN2, SLC14A1, SHC1, PLEKHA5, HBP1, HELZ, POGK, SLC20A2, NBL1,
AIMP2, POLR1D, TRAPPC9, DKK2, ANK1, ACTG2, HRH2, PRDM5, DENND2A, RPL7, SLC66A3, SLC35B1, PPP2CA, AZGP1P1, POM121, GCDH, CNTN5, EIF5A2, LRRC19, RSRC2, MLLT3, BACH1, POLR2J4, UNKL, AMMECR1,
NOP16, MAST3, RCC1L, ERG28, IL5RA, NUMB, RRP7A, EPB41, MLL4, TBC1D8, POLR1E, LOC728855, DCAF8, SNN, ZNF185, SCN1B, CLSTN1, RAPSN, FLRT3, HPGD, PICALM, CNOT4, ZBTB44, CDH8, SLC37A4,
PEX11B, WASHC3, TNFRSF13B, PAF1, E2F5, GPR37L1, GZMH, SPIDR, CTH, FLJ11710, ST18, EDNRB, GNAI3, SMARCC2, RBM15B, CYB5R3, MORF4L1, TSR3, ABCC9, PHF21A, KLHL24, TBCC, PACS2, PYHIN1, SYNPO2L,
MLC1, VPS13D, PCYT1A, CHM, GART, ACADL, RAF1, OGDH, PPIC, NCDN, SLC30A4, GRB7, KCNC2, DDT, HSD17B8, GALC, RPS23, PSMA5, ZAP70, H2BC6, PSMD14, DGKE, MPL, SSTR5, RABEP1,
RBM34, SPART, WASF1, CYP7B1, PPIA, TMSB4Y, KDM5B, EXT1, KLF12, BCR, OCLM, GON4L, LOC220077, RHBDF2, CDH1, ABCA3, AMH, EXOSC8, ZNF593, VPS28, PCSK7, TRBV10-2, RAB30, PUM1, APOC1,
TRPA1, SDC1, MYH15, PEF1, GCLC, MYL11, IP6K2, FAIM2, MPRIP, SOX2, STAG3L4, SSH1, SURF2, FGF9, ATP5PB, C1orf21, HACD3, SLC25A44, LMF1, TOR1AIP1, NIPSNAP1, LBR, PDS5B, NEU2, CLK4,
RPS3A, PP14571, PCNT, CHODL, INPP5J, REL, RREB1, TBC1D22B, SIPA1, RPN1, YIPF5, EPB41L4A, IHH, PPEF1, NDRG4, IL17RC, PEX6, PTEN, DNASE2, CHRM4, PMEPA1, PKN1, PKNOX1, ACVR2A, STX2,
PPT2, C8orf44, PPP1R2, SVIL, PPP1R12A, GDE1, SMAD9, BCAS3, CD8B, FLAD1, CD44, HMGN2, DBN1, PHF24, BABAM1, TMCO1, CDK13, GABPB1, TYW1, KIAA0319L, SNX16, FAM131B, ARMC8, COPG1, ATXN10,
RAB21, CLBA1, MAPK8IP1, NUP50, ISCA1, UCHL3, MEG3, EPB41L4A-DT, CASKIN2, ABO, AKR1A1, SHC3, TAOK1, IREB2, AMT, ARHGAP28, NEK3, TIMM8B, ZBED4, IPO9, CDH15, WNT2B, FHL1, GLE1, IQSEC3,
MPZL2, MSMO1, CCDC92, SBF1, TMEM238L, DOCK9, KCNA3, GUCY1A2, BPHL, C1orf116, ZMYM5, TSC22D2, SLCO5A1, NF1, FETUB, ACAP2, PPP4C, P2RX3, QRICH1, MINDY1, GPR107, PRCC, SELENOT, GPR32, HRC
